# GSE185519 6 V 0 GILTERITINIB HUMAN

Organism: Homo sapiens
Source: Enrichr library RummaGEO DrugPerturbations 2025
Set type: genes differentially expressed after treatment with a drug or compound
Resource: https://rummageo.com/

Up-regulated or higher (298):
CD302, MPEG1, PHLDB2, LZTS1, ZNF778, TDRD7, NREP, CYBC1, SLC12A7, NFAM1, SFXN5, CD84, TPTE2, PIGV, PCDHGA11, TRIM41, POLR2A, CLCC1, OFD1, ACYP2, ATL3, SLC15A4, CALM1, BLVRA, CEBPD,
KDM2B, ZNF575, VAMP1, AMH, MZB1, GXYLT2, JARID2, KCTD4, NFS1, ARHGAP17, ZNF503, TMEM205, UPF2, CYBA, CNOT8, SPINK2, SAFB2, PCYT2, HSP90B1, OR5B2, RTL4, NCALD, DRG2, MFSD1, PIP4P2,
EARS2, ARID5B, NFATC2IP, CLTCL1, ZFP37, ZC3H18, HSDL1, MOGAT3, PCDHA6, CDH26, SLC25A53, PLD4, OR5AN1, PMFBP1, IL12RB2, ZNF671, ATP8B3, UBN1, UBP1, RRAGB, ABCA7, PLAC8, SLC35A1, SHQ1, C21orf58,
TTC7A, IRF8, PEAK3, CLEC1A, APOBR, FA2H, AHRR, PDE3B, STMN3, MS4A4E, KLHL4, MICAL2, GRID2IP, PHTF1, GDPD5, OCA2, CCDC154, OSBP2, TSPOAP1, RUBCNL, CCR2, GGA2, ABTB1, TBC1D10C, LIN7B,
GPC3, SDK2, CCDC127, PIKFYVE, ARHGAP1, NECTIN1, PCDHGA10, AP5M1, TASL, CCDC88A, PINK1, CST3, VAMP3, TRAPPC14, WDTC1, LAMC2, ZNF212, SIRPB2, SPATA33, ZC3H4, HRH4, NDOR1, APLP2, TMEM239, PLCG1,
OGDHL, MAP3K11, RNF40, ARHGEF18, IGFBP7, AASDH, TNS3, CCDC32, WFDC12, TSEN34, MED22, FYB1, IMPA2, BASP1, SUPT5H, MS4A6A, PLXNB1, ILDR2, CALR, BTN3A2, RCAN3, DPP9, SLC2A4RG, RASSF7, ITSN1,
NACC2, RAB40B, SGK3, SAP30L, CCNA1, SERPINB10, CEP250, SERPINB8, FAAH2, CRYBG1, DPP4, KCNJ12, ZNF620, SLC25A44, BRIP1, MYO18A, IL6R, PRDM6, ALDH4A1, BCL7A, F13A1, RETREG3, SERPINB2, PDE4DIP, SPESP1,
C16orf96, CACNA2D3, CPM, PCDHGB7, PIWIL4, OR6C4, BMAL1, ZNF41, MPZL1, TOP3B, TEFM, INSL4, ZNF491, PCDHGC3, DUX4, RAD54L2, TRIM60, GOLGA8S, ZNF710, BRCA2, ZNF157, EBF3, LAPTM4A, GAK, CD93,
PDK2, SPACA4, ARL11, TCF7L1, NUDT16, FNBP1, TFEC, MEFV, P2RY2, TRAPPC6A, SCARA3, ANKRD62, MLEC, CEP164, LLGL2, MS4A4A, CLPTM1, TMEM65, RXRA, MAPK14, ITGA4, USP20, RNASE6, DHRS1, SLC27A3,
KCNN2, KIAA0319, P2RY6, IRF5, NLRC5, ATP6V1C2, IL16, SPATS1, CARD6, METTL9, SCAF1, SLC5A10, MAFK, PRKAR2B, FBLN1, RDH5, SHISA2, SIRT7, COMP, C3orf85, KLRC4-KLRK1, CENPI, HDAC4, CACNA1C, DTX4,
BMP8B, C1orf162, SMIM8, HNRNPH1, GDPD1, RGS22, ANAPC4, GALNT17, ELOVL3, SLC45A4, ARHGEF10, KLHL29, RCOR1, SHOX2, DGKZ, FOS, IRX3, KLC1, LAMP5, PHRF1, LMO4, H2AC19, THBS4, NCOA4, SERTAD3,
PTGER2, CSGALNACT1, CERK, CCR7, DENND1B, STK39, STRADA, CLEC11A, RASGRP4, ABTB2, GLYAT, APBB1IP, CHORDC1, MAP3K3, LPCAT2, CLASP2, EPHB6, NFE2, TMEM167A, MXD4, RALGAPA2, MUC19, PRLR

Down-regulated or lower (762):
SLC43A1 IARS1 ARHGEF11 RAB31 NRAS IL1RAP JUP MYOF DARS1 USP14 IFIT3 SESN2 RASGRF1 ATIC DLGAP3 SRC ASS1 PEA15 SLC31A1 TSPO EHBP1L1 ARID3B DHRS3 CYRIA HERC6
PDGFRL HCK CD55 CCNI TUBA8 EEF1A2 STK39 TREM2 PRDM13 NR4A1 LPO RNF145 SNX9 FLOT1 FERMT3 RTCA EIF4EBP1 SDC3 PLEKHF1 EPB41L1 CCDC102A SEC24D PHLPP1 ISG15 C11orf96
NAT10 CORO1A ITGAM RAB17 NDUFAB1 PMCH TSEN15 ARHGAP6 EIF1 IFI44 SLC2A3 TIMM9 RNASEH2A RAD23A C1orf52 DCSTAMP PUS1 SELENOF EVI2A SRI PEMT CLDND1 SSR3 MACROD1 PLP2
NMD3 DUSP8 PLXNA2 ZCCHC7 EIF3M RCN1 RBM34 MRAS OGFRL1 ELAPOR2 IFI16 DNASE2 PPA1 PDGFA KSR1 CDC42EP1 MTHFD2 S100P ZYX FOXP4 SYTL3 JDP2 USP3 ASNS PLK3
SLC3A2 TUBB2A IRF9 GAL3ST3 IL23A RIPK2 ANK2 QSOX2 NTSR1 GRB10 IFI27 PSMA1 PTP4A3 WDSUB1 DPYSL3 NOB1 LRATD2 RGS10 CCND2 OTOF LZTS1 MITF H2AC21 SIGLEC1 ALKBH3
BCL2A1 H3C13 ZNF850 DCP1A WARS1 PXMP2 SYF2 LRRC8D TMBIM6 RRP9 CST7 B4GALT2 MYO6 GTPBP2 DPYD PTK2 EPRS1 NSMAF TRHDE GTF2H4 TBC1D15 ANAPC16 NDFIP1 IER3 PTPN6
NAB2 FRAT1 CHAC1 SOCS1 NRROS PLAUR MYC DCTD APLF STK40 GAS7 SLC39A13 AMZ2 TBC1D16 TMEM267 NOP14 RNF19B DENND3 P2RX7 MDGA1 PTPN13 IFIT5 DNAJB9 TTC39B IRF7
ITGB5 KCNG1 RPL22L1 TERF2IP KIAA1614 VSIG2 PELI3 IL18 ARHGAP32 RAB34 SLC25A25 GDI2 TBC1D28 APOL1 PKN1 ARX BCAT1 CDPF1 CD80 SLFN13 ICAM1 CRLF2 PPP1R14C CCT8 CCM2
BABAM2 MCTP1 GPT2 TRIM25 DLX1 MORN4 YOD1 TRIB3 CBX6 CCR1 PYCR1 OPN3 AGXT EIF3D KCNN4 PPTC7 GYPC USP22 AKIRIN2 NOLC1 CALCOCO2 SGPP1 SH2D2A LRPPRC LFNG
IFIT1 RIOK3 MXI1 LSM8 AGAP1 EPSTI1 NARS1 HLA-DQB2 TXLNG UBAC2 FBXO6 PAICS APOC1 CCL5 MPP3 C1orf226 GDF15 CDT1 LARS1 ECI1 PNMA1 HS3ST4 CHST13 PAX8 IRF2BPL
RIN3 HERC5 BPI GLO1 WNT5B CACNA2D4 SUGP1 XIRP1 BATF3 HSPB1 NECTIN2 RGMB FXYD5 AKTIP SLC22A16 LYRM1 GJA1 ACBD6 WHRN ADORA1 LAP3 TNNT1 B4GALT1 AXL FCMR
CALCB ENO1 ASPHD2 SMOX OLA1 CCDC71L PLAU RBCK1 GSDME ARRB1 HEATR6 MYL9 ATF4 MCOLN2 PUS7 TARS1 XAF1 NT5M IER2 ARRDC4 RAB33A SLC7A11 HINT3 CIART F12
PDPK1 CMPK2 SPRY2 LTAP1 CTNNA3 IL2RA PLEKHO1 SHISA5 PNOC NRTN STEAP1 MLST8 ALDH1L2 ECPAS SPHK1 UTP6 DPYSL2 CYP2S1 TACC2 SOCS3 SERPINB1 DDIT3 SLC39A14 GEMIN2 HSPA6
CAMTA2 GIPC2 ECH1 PEX5L TMEM123 CNIH1 CD83 ANKH CARD9 PSAT1 FAH PLSCR1 COMT HLA-DRA PDGFB TM6SF1 LONP1 KRT81 PDCD1 MOV10 IL2RG SLFN5 RFX2 CSTA SRP72
SMIM11 TOB1 RAB6A RSL24D1 NFE2L1 XPOT VEGFA PRKCSH CXCL10 ADGRE5 CARD10 ZNF219 SLCO4C1 CKB UBXN2B BTG3 NECAB2 HS6ST1 PMP22 USP18 SLC2A13 H2AC19 DYRK4 HSDL2 MYO1D
ARFGAP3 ULBP1 GAPDH CECR2 ADSL RGCC PPM1M ZNF598 HAX1 PYGL MRPS30 PYGB FSCN1 FARSB OCSTAMP CARS1 TMEM255B TLR7 FAF1 TNNI3 GARS1 IER5 SHMT2 SNRPN APOL4
BCL3 FYN SIAH2 USP32 CDH24 OAS1 TRIP10 TTC19 CLEC4G EPX XBP1 NLRP12 OAS3 PSPH FURIN KIF1B KLF9 SCIMP PCDH12 IQCF6 UFM1 DLX3 DDX60 GGT5 EGR1
CD70 STON1 DENR SLC38A2 SLC7A7 TMEM268 KAZALD1 AARS1 KDM7A QPRT CCL20 USP12 KLF8 YARS1 MRPL45 EPS8 ST6GALNAC6 STAT1 EIF3C CARM1 EDEM1 DYM MB NES AIG1
IL21R TRIT1 PTGR1 BBC3 CNOT12 RNF103 KIF21B HIP1R BHLHE40 C9orf153 ADGRB1 SERPINB6 STX1A ADGRG3 CTSH N4BP2L1 CXCL11 ATP10A ERGIC1 MAFB SHB ETV5 A2M RSL1D1 PRNP
IFI44L HEG1 RRAGD SPRYD7 ENPP2 LEPROTL1 RGS1 IFIH1 ADRA2C VDAC2 RHOBTB3 TMBIM1 DHX58 CCNH AP2A2 CCND1 ATF5 PCBP2 NLRP1 CABLES1 KLHDC7B OASL SLC8A2 KLHL2 PTPN22
PHGDH AHR S100A10 TUBE1 BIN2 PDCD2 PRKD2 MFSD12 CHST11 GBP5 CNDP2 INHBE POLR1D C5AR1 ADGRE3 PELI2 JUND CAMK1 SEPTIN4 STK24 NELFA OAS2 TCEA1 LY6E TRIM16
RNF187 VLDLR MRPL10 SLC1A4 MARS1 CSRNP1 C8B PPP1R27 TVP23B DZIP1 MAML2 MAFF ZNF25 RSAD2 GADD45A CD9 NAMPT SERPINE1 RPAIN MEF2B TEX54 NIBAN1 HLX TMEM231 GPRC5C
HSPA13 CFH MYADM PVR SPRY1 EVA1B PALS2 APEX1 HPCAL1 GNG8 GRM1 VWA7 TWF2 DNAJC1 ZFAND3 MX2 KREMEN1 IMPDH2 CEBPG IGFBP2 IFNB1 PLXNA1 SKIL PFKP WSB2
AIDA COX20 CHMP4C PACC1 IFRD2 CBR1 ZBTB16 ATF3 ITGAX METTL4 STC2 NUDCD1 CDK8 CEBPB RRP12 ESRP1 RAB13 NRP1 ADORA2B STOM RAB43 ADAMTSL4 SLC7A1 EXT1 BLOC1S4
SLC16A3 COX7A2L CSGALNACT2 SLC38A1 ASPNAT PTER CDK17 COPA IL31RA MAN1C1 NCOA7 HAPSTR1 IFIT2 FMNL3 CEP57 SORT1 NMT2 TAF4B IFRD1 PPFIBP2 NEDD4 S100A11 PARP12 BST2 INPP1
ALOX5AP ANKRD55 AGA GUCY2F PRR7 COXFA4L2 PTGER1 SLC13A3 PLIN2 DBN1 TGFB1 TRPS1 PARVB MMP14 KIZ MYOM2 ADPRM HIC1 PRELID3B CSF1 RFTN1 RELB PARP9 GPHN C16orf95
SARS1 HNRNPLL CLIC4 ZNF263 GPR35 PPM1E SLC1A5 TOX2 GABRD EIF2S3 DSC3 MTHFD1L NLE1 PCK2 TBX21 PPP1R35 GMDS SPTB KCNE1 NUP54 RNF41 SMIM3 RGS8 CGAS COPB1
ERRFI1 VAT1 KIFC3 ARL8A FAM241A ADM2 MAT2A CYP2R1 CBX4 CCNG1 DNAJB2 SEPTIN11 NCAPG YBX3 PHKA1 RANBP9 FAM20C ORM1 LY6D HIPK2 TGDS CHMP5 ACVR1C CCRL2 NOA1
DDIT4 OSCAR CHPT1 MUSK F2R NEU4 TRPM5 TSC22D3 CEACAM21 APOL6 HMX3 VWA1 REEP2 SLC6A9 B3GNT5 MBTPS2 SGTB PRPSAP2 CISH AGBL4 LILRA5 LRRC75B FCGR2A IL4I1 BTK
PTTG2 POLR1E ALOX12 QNG1 HSPB7 IFI6 CCPG1 LPAR1 SLC7A5 CEP120 HSF2 ISG20 NDRG1 SLC7A8 KCTD15 TREML2 EXOSC8 RTN4R DBNDD2 LOC102724560 BIRC7 LHX6 SLC6A8 RPS6KA2 MX1
DESI2 ZFP36L1 FCER2 MAP2K5 ADAMTS14 UPB1 ZNF845 GALM FJX1 TOMM20 TJAP1 CD3D

Study: GSE185519
